Gene list: Tolvaptan
Species: Homo sapiens
Database: Enrichr library Proteomics Drug Atlas 2023
Set type: proteins whose abundance changes after treatment with a compound
Resource: https://www.nature.com/articles/s41587-022-01539-0

Up-regulated or higher (148):
- CFAP58 (cilia and flagella associated protein 58)
- CDC37 (cell division cycle 37, HSP90 cochaperone)
- CALU (calumenin)
- KIF21B (kinesin family member 21B)
- PLPP6 (phospholipid phosphatase 6)
- MXRA7 (matrix remodeling associated 7)
- ADIPOR1 (adiponectin receptor 1)
- ODF2L (outer dense fiber of sperm tails 2 like)
- SLC9A1 (solute carrier family 9 member A1)
- EIF4G1 (eukaryotic translation initiation factor 4 gamma 1)
- CYP24A1 (cytochrome P450 family 24 subfamily A member 1)
- USP38 (ubiquitin specific peptidase 38)
- WNK2 (WNK lysine deficient protein kinase 2)
- NAP1L1 (nucleosome assembly protein 1 like 1)
- C2CD4C (C2 calcium dependent domain containing 4C)
- CD81 (CD81 molecule)
- PRELID3B (PRELI domain containing 3B)
- CDC34 (cell division cycle 34, ubiquitin conjugating enzyme)
- FYN (FYN proto-oncogene, Src family tyrosine kinase)
- TSR2 (TSR2 ribosome maturation factor)
- SLC25A14 (solute carrier family 25 member 14)
- SPCS1 (signal peptidase complex subunit 1)
- UBE2B (ubiquitin conjugating enzyme E2 B)
- HYLS1 (HYLS1 centriolar and ciliogenesis associated)
- INO80B (INO80 complex subunit B)
- MCM9 (minichromosome maintenance 9 homologous recombination repair factor)
- PJA2 (praja ring finger ubiquitin ligase 2)
- SAMTOR (S-adenosylmethionine sensor upstream of mTORC1)
- MTRF1 (mitochondrial translation release factor 1)
- IRX4 (iroquois homeobox 4)
- SLC4A3 (solute carrier family 4 member 3)
- KLK6 (kallikrein related peptidase 6)
- RAB3IP (RAB3A interacting protein)
- ZNF714 (zinc finger protein 714)
- SCNN1A (sodium channel epithelial 1 subunit alpha)
- DHRS3 (dehydrogenase/reductase 3)
- TUSC2 (tumor suppressor 2, mitochondrial calcium regulator)
- UBE2Q2 (ubiquitin conjugating enzyme E2 Q2)
- TIMM13 (translocase of inner mitochondrial membrane 13)
- ABHD2 (abhydrolase domain containing 2, acylglycerol lipase)
- CEP68 (centrosomal protein 68)
- ELOVL6 (ELOVL fatty acid elongase 6)
- GREB1 (growth regulating estrogen receptor binding 1)
- SLC35F6 (solute carrier family 35 member F6)
- ADGRV1 (adhesion G protein-coupled receptor V1)
- STC2 (stanniocalcin 2)
- SCMH1 (Scm polycomb group protein homolog 1)
- RWDD2A (RWD domain containing 2A)
- ALG8 (ALG8 alpha-1,3-glucosyltransferase)
- HACD2 (3-hydroxyacyl-CoA dehydratase 2)
- PMS2 (PMS1 homolog 2, mismatch repair system component)
- SORT1 (sortilin 1)
- ZNF227 (zinc finger protein 227)
- MOB3A (MOB kinase activator 3A)
- KIAA0825 (KIAA0825)
- COX5A (cytochrome c oxidase subunit 5A)
- DEGS1 (delta 4-desaturase, sphingolipid 1)
- WDR54 (WD repeat domain 54)
- UBE2W (ubiquitin conjugating enzyme E2 W)
- FZD1 (frizzled class receptor 1)
- PTMS (parathymosin)
- MALSU1 (mitochondrial assembly of ribosomal large subunit 1)
- EWSR1 (EWS RNA binding protein 1)
- CLNS1A (chloride nucleotide-sensitive channel 1A)
- SET (SET nuclear proto-oncogene)
- PTPN21 (protein tyrosine phosphatase non-receptor type 21)
- SUCO (SUN domain containing ossification factor)
- CCNL1 (cyclin L1)
- DIP2C (DIP2 acetate--CoA ligase C (putative))
- SMC1B (structural maintenance of chromosomes 1B)
- CYP51A1 (cytochrome P450 family 51 subfamily A member 1)
- ANP32A (acidic nuclear phosphoprotein 32 family member A)
- ANKRD13B (ankyrin repeat domain 13B)
- FBXO44 (F-box protein 44)
- TRAM2 (translocation associated membrane protein 2)
- TLE5 (TLE family member 5, transcriptional modulator)
- NOP10 (NOP10 ribonucleoprotein)
- TPM4 (tropomyosin 4)
- ACTN3 (actinin alpha 3)
- RFFL (ring finger and FYVE like domain containing E3 ubiquitin protein ligase)
- RAET1G (retinoic acid early transcript 1G)
- ZC3HAV1 (zinc finger CCCH-type containing, antiviral 1)
- GPD1 (glycerol-3-phosphate dehydrogenase 1)
- PICK1 (protein interacting with PRKCA 1)
- ZNF268 (zinc finger protein 268)
- BBS9 (Bardet-Biedl syndrome 9)
- RAD52 (RAD52 DNA repair protein)
- ZSWIM9 (zinc finger SWIM-type containing 9)
- MCPH1 (microcephalin 1)
- ADAM19 (ADAM metallopeptidase domain 19)
- DVL3 (dishevelled segment polarity protein 3)
- TWSG1 (twisted gastrulation BMP signaling modulator 1)
- CCDC32 (coiled-coil domain containing 32)
- GAS2L1 (growth arrest specific 2 like 1)
- ZFHX4 (zinc finger homeobox 4)
- ARL5B (ARF like GTPase 5B)
- MKS1 (MKS transition zone complex subunit 1)
- ADGRG1 (adhesion G protein-coupled receptor G1)
- TNNC2 (troponin C2, fast skeletal type)
- DOHH (deoxyhypusine hydroxylase)
- RNASEH2C (ribonuclease H2 subunit C)
- SLC38A12 (solute carrier family 38 member 12)
- GTF3C6 (general transcription factor IIIC subunit 6)
- ARHGEF37 (Rho guanine nucleotide exchange factor 37)
- RBM20 (RNA binding motif protein 20)
- MALRD1 (MAM and LDL receptor class A domain containing 1)
- PRELID1 (PRELI domain containing 1)
- RWDD1 (RWD domain containing 1)
- PRSS8 (serine protease 8)
- CHRNA5 (cholinergic receptor nicotinic alpha 5 subunit)
- SLC25A39 (solute carrier family 25 member 39)
- LATS2 (large tumor suppressor kinase 2)
- TMEM68 (transmembrane protein 68)
- IFIH1 (interferon induced with helicase C domain 1)
- TMC4 (transmembrane channel like 4)
- ETV6 (ETS variant transcription factor 6)
- MPC2 (mitochondrial pyruvate carrier 2)
- CEP70 (centrosomal protein 70)
- AADAT (aminoadipate aminotransferase)
- TRIM37 (tripartite motif containing 37)
- NR1H2 (nuclear receptor subfamily 1 group H member 2)
- CCDC97 (coiled-coil domain containing 97)
- MAF1 (MAF1 negative regulator of RNA polymerase III)
- SGMS1 (sphingomyelin synthase 1)
- PPP1R14C (protein phosphatase 1 regulatory inhibitor subunit 14C)
- KDELR3 (KDEL endoplasmic reticulum protein retention receptor 3)
- TCTN1 (tectonic family member 1)
- ZNF205 (zinc finger protein 205)
- LSM3 (LSM3 homolog, U6 small nuclear RNA and mRNA degradation associated)
- RAB5IF (RAB5 interacting factor)
- VAV1 (vav guanine nucleotide exchange factor 1)
- TMEM135 (transmembrane protein 135)
- ZNF408 (zinc finger protein 408)
- BSDC1 (BSD domain containing 1)
- LIN7A (lin-7 cell polarity scaffold A)
- NFU1 (NFU1 iron-sulfur cluster scaffold)
- TFAP2E (transcription factor AP-2 epsilon)
- PTMA (prothymosin alpha)
- PHF23 (PHD finger protein 23)
- CLDN3 (claudin 3)
- ANAPC10 (anaphase promoting complex subunit 10)
- PTK2B (protein tyrosine kinase 2 beta)
- TPM3 (tropomyosin 3)
- CCSAP (centriole, cilia and spindle associated protein)
- N4BP2 (NEDD4 binding protein 2)
- ZNF57 (zinc finger protein 57)
- TTPA (alpha tocopherol transfer protein)
- KDM6B (lysine demethylase 6B)

Down-regulated or lower (144):
- SIVA1 (SIVA1 apoptosis inducing factor)
- ITGA1 (integrin subunit alpha 1)
- IKBKG (inhibitor of nuclear factor kappa B kinase regulatory subunit gamma)
- COA6 (cytochrome c oxidase assembly factor 6)
- RNF220 (ring finger protein 220)
- DAP (death associated protein)
- CERS5 (ceramide synthase 5)
- TINAGL1 (tubulointerstitial nephritis antigen like 1)
- ATXN1L (ataxin 1 like)
- CDC42EP2 (CDC42 effector protein 2)
- KHSRP (KH-type splicing regulatory protein)
- UBE2E2 (ubiquitin conjugating enzyme E2 E2)
- NCKAP1L (NCK associated protein 1 like)
- SC5D (sterol-C5-desaturase)
- EPDR1 (ependymin related 1)
- CACNA2D2 (calcium voltage-gated channel auxiliary subunit alpha2delta 2)
- GABPB2 (GA binding protein transcription factor subunit beta 2)
- MICOS10 (mitochondrial contact site and cristae organizing system subunit 10)
- CCN2 (cellular communication network factor 2)
- RTRAF (RNA transcription, translation and transport factor)
- CKS2 (CDC28 protein kinase regulatory subunit 2)
- ZBTB41 (zinc finger and BTB domain containing 41)
- HBA1 (hemoglobin subunit alpha 1)
- BAK1 (BCL2 antagonist/killer 1)
- CARD19 (caspase recruitment domain family member 19)
- MTFR1 (mitochondrial fission regulator 1)
- TOB1 (transducer of ERBB2, 1)
- PLK2 (polo like kinase 2)
- UQCRB (ubiquinol-cytochrome c reductase binding protein)
- SLC25A36 (solute carrier family 25 member 36)
- PFDN6 (prefoldin subunit 6)
- TANK (TRAF family member associated NFKB activator)
- ABHD11 (abhydrolase domain containing 11)
- SIRT3 (sirtuin 3)
- CLCN3 (Cl-/H+ antiporter 3)
- CDK2AP1 (cyclin dependent kinase 2 associated protein 1)
- SLC35A5 (solute carrier family 35 member A5)
- F2 (coagulation factor II, thrombin)
- SLC66A2 (solute carrier family 66 member 2)
- SLC39A3 (solute carrier family 39 member 3)
- OTUD3 (OTU deubiquitinase 3)
- COX19 (cytochrome c oxidase assembly factor COX19)
- POLR2M (RNA polymerase II subunit M)
- TNFSF9 (TNF superfamily member 9)
- ZNF503 (zinc finger protein 503)
- TNFRSF12A (TNF receptor superfamily member 12A)
- VPS37B (VPS37B subunit of ESCRT-I)
- CRY2 (cryptochrome circadian regulator 2)
- TTC17 (tetratricopeptide repeat domain 17)
- LMOD1 (leiomodin 1)
- RASSF7 (Ras association domain family member 7)
- TOR1AIP2 (torsin 1A interacting protein 2)
- PLA2G12A (phospholipase A2 group XIIA)
- TAGLN2 (transgelin 2)
- ZDHHC23 (zDHHC palmitoyltransferase 23)
- ZWINT (ZW10 interacting kinetochore protein)
- ATP5IF1 (ATP synthase inhibitory factor subunit 1)
- PRPF40B (pre-mRNA processing factor 40B)
- GSTK1 (glutathione S-transferase kappa 1)
- GLRX (glutaredoxin)
- IGBP1 (immunoglobulin binding protein 1)
- CMC4 (C-X9-C motif containing 4)
- PGK2 (phosphoglycerate kinase 2)
- F13A1 (coagulation factor XIII A chain)
- SOD2 (superoxide dismutase 2)
- TGFB1I1 (transforming growth factor beta 1 induced transcript 1)
- RCAN1 (regulator of calcineurin 1)
- GSTT2 (glutathione S-transferase theta 2 (gene/pseudogene))
- COXFA4 (cytochrome c oxidase associated subunit FA4)
- CUL9 (cullin 9)
- ADPRH (ADP-ribosylarginine hydrolase)
- AK2 (adenylate kinase 2)
- ENTR1 (endosome associated trafficking regulator 1)
- TREX1 (three prime repair exonuclease 1)
- MAPKBP1 (mitogen-activated protein kinase binding protein 1)
- BORCS6 (BLOC-1 related complex subunit 6)
- RNF167 (ring finger protein 167)
- ASAP2 (ArfGAP with SH3 domain, ankyrin repeat and PH domain 2)
- ADGRE2 (adhesion G protein-coupled receptor E2)
- MAFK (MAF bZIP transcription factor K)
- DMAC2L (distal membrane arm assembly component 2 like)
- MOCS2 (molybdenum cofactor synthesis 2)
- TICAM1 (TIR domain containing adaptor molecule 1)
- GSTA1 (glutathione S-transferase alpha 1)
- ZNF532 (zinc finger protein 532)
- HERPUD1 (homocysteine inducible ER protein with ubiquitin like domain 1)
- ECI1 (enoyl-CoA delta isomerase 1)
- RIN3 (Ras and Rab interactor 3)
- C1QBP (complement C1q binding protein)
- CTSA (cathepsin A)
- CMC2 (C-X9-C motif containing 2)
- TMEM102 (transmembrane protein 102)
- RPL26 (ribosomal protein L26)
- TSKU (tsukushi, small leucine rich proteoglycan)
- FAM221A (family with sequence similarity 221 member A)
- TIMP3 (TIMP metallopeptidase inhibitor 3)
- SENP8 (SUMO peptidase family member, NEDD8 specific)
- MGMT (O-6-methylguanine-DNA methyltransferase)
- IER2 (immediate early response 2)
- MCEE (methylmalonyl-CoA epimerase)
- SLC35A3 (solute carrier family 35 member A3)
- TLL2 (tolloid like 2)
- PTPRU (protein tyrosine phosphatase receptor type U)
- MRPL49 (mitochondrial ribosomal protein L49)
- CREBZF (CREB/ATF bZIP transcription factor)
- RAB37 (RAB37, member RAS oncogene family)
- CCDC102A (coiled-coil domain containing 102A)
- RNF5 (ring finger protein 5)
- ATF6B (activating transcription factor 6 beta)
- VMA22 (vacuolar ATPase assembly factor VMA22)
- RNF126 (ring finger protein 126)
- RNF185 (ring finger protein 185)
- SNX15 (sorting nexin 15)
- NDFIP1 (Nedd4 family interacting protein 1)
- COBL (cordon-bleu WH2 repeat protein)
- SNAPIN (SNAP associated protein)
- EMB (embigin)
- FKBPL (FKBP prolyl isomerase like)
- PEX7 (peroxisomal biogenesis factor 7)
- PEX2 (peroxisomal biogenesis factor 2)
- JMJD8 (jumonji domain containing 8)
- ZNF672 (zinc finger protein 672)
- TRMT2B (tRNA methyltransferase 2B)
- ARSK (arylsulfatase family member K)
- RAMAC (RNA guanine-7 methyltransferase activating subunit)
- PEX26 (peroxisomal biogenesis factor 26)
- FGB (fibrinogen beta chain)
- RFX7 (regulatory factor X7)
- TMEM87B (transmembrane protein 87B)
- SDHAF4 (succinate dehydrogenase complex assembly factor 4)
- HAUS1 (HAUS augmin like complex subunit 1)
- GEMIN2 (gem nuclear organelle associated protein 2)
- MCTP2 (multiple C2 and transmembrane domain containing 2)
- PCBD1 (pterin-4 alpha-carbinolamine dehydratase 1)
- GALT (galactose-1-phosphate uridylyltransferase)
- TMEM143 (transmembrane protein 143)
- COQ4 (coenzyme Q4)
- BORCS5 (BLOC-1 related complex subunit 5)
- MED8 (mediator complex subunit 8)
- CD58 (CD58 molecule)
- CCDC158 (coiled-coil domain containing 158)
- FAM117A (family with sequence similarity 117 member A)
- GALNT14 (polypeptide N-acetylgalactosaminyltransferase 14)
- FN1 (fibronectin 1)
